Perturbed factor: USP7 (DataSet_03_431)
Species: Homo sapiens
Database: KnockTF
Method: differential expression after knockdown or knockout of a transcription factor or cofactor; direction is not given

Most changed genes, in the source's order (500):
NUP210L, RPL9, ALG1L1P, RPS27, KCNS2, ELF3, ZNF702P, CDH5, AMHR2, NCCRP1, FRMPD1, FGB, HBE1, ANGPT4, BTBD16, POTEE, ENKUR, ZNF534, MIR9-1HG, CIMIP2B, PAEP, SPDEF, FAM106A, OR2C3, NDST3,
GRIK4, ALOX12, EIF3CL, TUBBP5, HPCA, C8G, KLHL23, CCDC81, PDE6B, SLC38A5, NR2E1, POU6F2, MEIG1, TUBA3C, KLHDC8A, TNFRSF6B, BRSK2, CNR1, PITX1, RRM2, PITPNM3, TLCD3B, RPL7, BEST4, LOC643201,
SEC14L4, TCAM1P, TNFRSF10C, ZNF208, RBM44, IL17B, TRIM74, EMBP1, CD5, LAX1, CDH23, TRPA1, CPXM2, REM2, SLC22A1, RASGEF1C, CDKN2A, APOC1P1, CRYBB2, IFI6, ZBTB20, CER1, IQSEC3, SPATA12, DSCR9,
EXD3, ACOXL, HLA-DOB, RBP5, CALR3, GPRC5D, MN1, CD38, NEFL, HSD3BP4, NAT8, CD8B, CLDN20, OR2L2, MYO18A, PCSK9, RP1L1, SH2D1A, TNFRSF8, SIX2, C1QL1, DNAI3, KCNC1, SP140, TAL2,
SNORA27, LDHAL6A, CIMAP1D, PRSS8, FCGR2C, LMTK3, TEKT5, ALDH3A1, SEC14L5, PIK3R6, FFAR1, TNFRSF13C, FAM24B, HDC, FAM81A, CDH7, PCDHGB4, STON2, DRP2, AACSP1, CKMT1A, RASGEF1A, TIPE3, ZNF833P, GAL3ST1,
GBX2, GARIN5A, RPH3AL, LOC100294362, LRP2, HBQ1, CCR10, NRG1, NBPF4, MEGF6, VGF, GABRB3, DRD4, KIF26A, SLC7A9, RAD9B, FAM3B, KHDC1, BEST3, RAB42, SPATS1, NALCN, LOC391322, CTAG2, PRUNE2,
LEAP2, SLC10A4, DRD2, BDKRB1, SEZ6, DSP, FEV, MGC16025, FILIP1, RASD2, OLIG1, CRABP1, ANGPTL7, DGKE, IFITM1, SYNE2, DNAH9, VAX1, TMEM100, SDCBP2, SLC30A3, GFI1, ACTR3C, TRIM71, ANK3,
LOC399815, SIX3, COMTD1, WNT6, DCAF8L2, ARHGAP44, GRIN2B, KCNQ1, NUDT16L2P, SPINK13, LMO1, LBX1, BMP6, GPBAR1, KLF1, STAG3, TPSG1, OVCH1, CSMD1, FAM156A, PI3, DENND2D, ACTL8, FBXL7, FUNDC2P2,
TP53AIP1, ZNF536, MYB, GASK1A, MB, VWA2, GNAL, FAM181B, CCL17, RDH16, PAQR6, YPEL1, NRG4, SNRPN, MYH7B, PYY2, KRT7, TDRD9, KCNRG, SYT5, B3GAT1, KRT27, CKMT1B, CYTIP, FAM163A,
STOX2, COL2A1, PLBD1, SLC16A13, TMEM163, CD160, F12, TOX3, EPHX3, SULT1A2, FAM124B, PAK6-AS1, NOMO3, RPP25, NTN5, ONECUT1, B4GALNT1, JAM2, RPL7A, NMU, CELF2, PODXL, ZNG1C, PLCXD3, HES4,
NPEPL1, MAGEB2, ZNF771, RASGRP1, NRG3, SALL1, UCP3, CLDN14, FUT3, INAVA, IFI27, PRR7, FGFR2, ZNF726, KCNJ10, PLEKHH2, GRIN2D, ABCA6, CA2, CCL26, CCR6, DMBT1, DNAI1, TENT5D, H2BC20P,
ITGBL1, KNDC1, LY6D, MESP1, PHF21B, PRH2, SLCO1C1, SLFN14, TFAP2B, TH, TIGD3, TMEM132B, MID2, HOXA3, MAF, RADIL, PLAGL1, OVCA2, CDYL2, GPC6, SLC9A3, TP73, MAGEB16, TLE1, MRO,
FGD5, MSH5, SLC5A4, TNFSF10, TAFA5, CLRN1, CHRM3, RNF217, TBC1D30, PALM2AKAP2, PRKAA2, CCDC70, CCDC116, OTOL1, LDOC1, ZNF514, HOXA7, INHBC, NIBAN3, SOX8, ZNF681, HS3ST1, CPXM1, SYT7, NLRP1,
LRRC4B, PDE10A, ANO5, SREBF1, PLIN5, NPAS1, CTNND2, HSD11B1, OPHN1, ZSWIM5, RNF5, CXCL1, SEPTIN4, SYCE1, SLC47A1, PRSS33, FGFBP3, ZNF648, ZFP3, EYA4, INPP5J, TNFRSF4, RASGRF1, EBF3, PTPRB,
ZNF300P1, SPDYA, PIK3AP1, HEY2, ANKRD34C, C1QL4, RPS17, AMIGO2, COL9A3, BATF, ITGA9, TMEM150C, TERT, KCNG3, OGDHL, EHF, STAC2, ADD2, KCNIP1, SH2D3A, GJB2, PAPSS2, SHMT1, TUSC1, MCTP2,
FBN3, LOC541473, FAM13C, MYO5B, SPC24, SMPDL3B, KRT18, MAGEA11, GUCA1B, POU3F1, FMR1-AS1, PLAC8L1, TCERG1L, TMEM89, KEL, SMS, CMYA5, ADCY1, TCF4, PCSK1, PCDHGB5, OR2W3, ITIH5, DLGAP1, SMAD9,
BACH2, LOC389765, FGF12, ITPR2, CDH6, TEX56P, ZNG1E, LINC02880, HAS1, LYPD3, GARIN1A, RXRG, TMED8, ESR2, ZNF334, SAMHD1, CLIC5, NAIP, HSPA7, MFNG, HSD11B2, SCGB3A1, ANKH, NUDT13, SGPP2,
KCNAB3, MACROD2, TBX15, ADAMTS18, DENND10, CD93, REC8, RASIP1, ZNF503, HOXD11, ENDOG, SLC24A4, CTU1, ETS2, BMP7, ARHGAP11B, TRPM3, SLCO3A1, TNK1, CAPS2, AVPI1, AIF1, GLTPD2, IL1A, FBLN5,
SAMD5, RDH8, ADAT3, ISG15, TLCD4, REREP3, SLC46A3, SFRP5, TMEM191A, KLF14, ZNF219, TMEM229A, FCRL6, MAPK4, GRIK3, DPRXP4, TSSK3, RNLS, ACAN, CTSW, AGPAT4, FCGR2A, MPV17L, A4GALT, DIRAS3,
PTPN7, LPAR1, CACNA1C, DGAT2L6, LOC728989, LRRC52, SLC38A3, SLC6A3, SYT16, NAA11, PLCB1, GPR158, SLC25A35, TMEM88, PEX5L, NR6A1, LAMC3, MINPP1, TSPAN33, IGFBPL1, SIRPB1, PCDHGA8, KIRREL2, SEPT5-GP1BB, PTN
